Gene set: LSM6
Species: Homo sapiens
Database: Harmonizome dataset LINCS L1000 CMAP CRISPR Knockout Consensus Signatures
Description: LSM6 homolog, U6 small nuclear RNA associated (S. cerevisiae). Sm-like proteins were identified in a variety of organisms based on sequence homology with the Sm protein family (see SNRPD2; MIM 601061). Sm-like proteins contain the Sm sequence motif, which consists of 2 regions separated by a linker of variable length that folds as a loop. The Sm-like proteins are thought to form a stable heteromer present in tri-snRNP particles, which are important for pre-mRNA splicing.[supplied by OMIM, Apr 2004] (NCBI Entrez Gene Database, 11157)
Link: https://ncbi.nlm.nih.gov/gene/11157
Set type: gene perturbation
Association: gene-gene associations by differential expression of gene A following perturbation of gene B
Measurement: gene expression by L1000 assay

Increased expression (250):
S100A8, S100A9, VTCN1, CSTA, KRT13, ELANE, XPO7, ADIRF, TP63, ZDHHC6, EIF1AY, SMNDC1, RNASE2, IGFBP2, MNDA, KRT15, MS4A3, SCGB1D2, CA12, TMEM87A, COL11A1, EREG, NAV2, TASOR2, S100A12,
ALOX5AP, CRISP3, PRPF3, NTRK2, NOL11, CYBB, HBD, CRABP2, AKAP8, ANXA3, YME1L1, CD9, S100A6, CXCL9, HILPDA, SCPEP1, PRPF18, PPP2R2A, CTR9, JMJD6, NUP58, MNAT1, MGAM, AFF1, HK2,
GBP2, ZBED2, KRT6A, PRPF4, MT1X, KRT7, ADM, MXI1, CASP2, TNS3, EIF6, DDIT3, CORO1C, TPD52, LSG1, MME, SHOC2, TRMT11, DNAJC2, TMPRSS11E, MPO, KRT81, TP53, HSPA14, GPNMB,
GLDC, ALOX5, API5, KDM3A, FLI1, MRPS30, RSRC2, SPRR3, ANGPTL2, GAB2, MPHOSPH10, GTPBP4, RNF6, CYP4B1, WDR43, AZU1, MMP8, RASSF2, PUM3, SCN3A, CAV2, AP1G1, LTBP2, CTSB, TPD52L1,
EIF2AK3, ASCC3, CEACAM8, CXCL11, ZNHIT6, GBP1, LSP1, MMP12, NAT10, FZD6, CHST11, PKM, CHD7, TACSTD2, SLC2A1, DDX3Y, EIF5B, ZNF750, RAB14, VWA8, ACTB, TNFSF4, ETV1, C1QB, BCL2A1,
FABP4, SC5D, SUSD6, DEFA4, IFI16, ASCL1, USPL1, PUF60, RNASE3, KCNJ15, BCHE, STK17B, FNDC3B, ELF1, AIM2, ZNF451, TGFBR3, ADAM9, NOL8, BBOX1, KLHL9, CEACAM6, PGAP3, MTPAP, RND3,
CYP4F3, GPR87, ING3, CXCL10, SFRP4, ADAM10, MET, SNRPA1, PRTN3, ICE1, ZNF148, APOBEC3A, CD163, USP3, SPRR1B, ADNP, CREB3L2, PMM2, VSIG4, ENPP4, RWDD1, ERBB4, COPB1, FCGR3B, CREBZF,
DSE, CTSC, DCBLD2, BTN2A1, RFC3, BMP7, CEPT1, STT3A, SLC12A2, COL4A3, BPGM, ACTN4, CTSS, NOC3L, S100A11, GABPB1, MAK16, MT1E, TGDS, LY6D, MYLIP, CUL2, LRP2, ZNF430, RIT1,
ELP1, WAC, KIN, CHI3L1, SCGB2A2, PTPRZ1, U2SURP, CTSG, KRT5, RHOT1, GTF2H1, PSMD5, LRRC8D, RPIA, PIK3R4, MMP9, GLUL, BBX, FRMD4B, PUM2, MED6, PANX1, CYP27B1, TMEM9B, KDM5D,
TFB2M, SELENOP, KTN1, PDHX, ZMPSTE24, TCF12, IARS1, CREG1, NFASC, GSTO1, SCEL, CBLL1, SEPTIN7, USP9Y, CRYBG1, DHX29, PPIG, MYB, SMIM7, IGFBP6, PCGF1, RABGGTB, DSG3, CLDND1, NDC1

Decreased expression (249):
ISG15, PLK2, AGT, MDK, TUBB2A, MARCKSL1, PXMP2, PDLIM3, LSM6, ETFB, PRKAR2B, SERPINB6, KIF20A, THBS1, CDC45, SLC4A4, CHKB, TSPAN8, DNAJB6, DMAC2L, DYNLL1, GPX4, TMSB15A, SORBS1, SLC25A1,
DLK1, MMD, STUB1, PLA2G2A, SLC25A6, ACOT9, TGFBI, SST, IMPA2, AGR2, NUSAP1, TUBA1A, WSB2, PRKACB, TCTA, ACADVL, APPBP2, ATF3, TLE1, IFI35, NQO2, CD36, PLEKHA5, RHOB, SMC1A,
HSPA1A, IER5, FGF13, IFI27, KLHDC2, REG1A, KDELR3, ACAA2, MX1, REEP1, ADO, MYBL1, CXCL2, NELL2, CLGN, TFF1, NFE2L2, SORBS2, ASS1, IDH2, ATP8A1, NID1, SIDT2, SERPINF1, CYP1B1,
CLCA1, PROM1, SULT1A1, CPS1, SPATS2L, KLK1, LPCAT1, MLF1, TSPAN1, RELN, ALDH1A2, PNMA1, OAS1, HP, SERPINA1, SEPTIN6, DPYSL2, DES, ADH1C, LEF1, EDNRB, HERC6, IFI44L, KCTD12, EEF1A2,
SMTN, COCH, HMG20B, XIC, FKBP11, RAMP1, RASGRP1, PMEPA1, ZBED1, DMD, TSPAN13, FNBP1, IFT25, TRMT5, CEP68, SLC44A4, MYBL2, CP, DUSP22, HMGCS2, RNASEH2A, NPY, FANCA, ANPEP, SPINK1,
TFPI2, FHL1, RGS10, IFI6, LGALS13, TJP3, TUBB3, OPHN1, SEZ6L2, MGLL, SLC12A7, IFITM1, NTAN1, IFIT1, NPEPL1, NRIP1, TRAPPC3, WASHC3, CD302, MAZ, ACTA2, C4BPB, LAMA2, PIGP, PEG3,
GMDS, TRPM4, PCSK6, TSEN2, CENPU, APOLD1, ACTA1, TMPRSS2, SLC25A14, RGS2, TPGS2, DALRD3, ID1, LGALS1, A2M, AP1S2, GNAQ, CHKA, MARCKS, TNNT1, DMBT1, IGF1, IFITM3, LYPD1, SPATA20,
DHRS11, ECI2, C3, PWWP3A, MUC5B, POLDIP2, LONP2, F2R, NEDD4L, DPH5, AZGP1, LETMD1, KLF2, OXA1L, GCHFR, RTN1, PDGFC, AKR7A2, STYXL1, NAAA, PITPNC1, GATA2, ABHD3, TST, CPE,
HMGN2, PLK1, TCFL5, RFK, LAMP5, HTATIP2, AMDHD2, SLC25A11, GNG5, PHYH, CFB, RHOBTB3, TCIM, INPP5A, TCF15, GOT1, ADRA2A, HMGA1, PRIM1, USP18, GUCY1A1, MRPS16, IL17RB, PACSIN2, GADD45B,
WDR45, COQ8A, CNDP2, NPY1R, NHS, GPRC5B, TEAD4, OAS3, C11orf71, ATP8B1, PARP12, DDX60, OAS2, INHBB, LGALS2, IFI44, GAL, CADPS2, CIT, CD83, PASK, ZG16, LGALS4, YPEL1
